Gene list: CA-65-MK91_0.01uM
Species: Homo sapiens
Database: Harmonizome dataset NIBR DRUG-seq U2OS MoA Box Gene Expression Profiles
Description: Dose=0.01uM, Tosedostat targeting ANPEP, NPEPPS, LTA4H (Novartis, 15547703)
Link: https://pubchem.ncbi.nlm.nih.gov/compound/15547703
Set type: drug perturbation
Association: gene-drug perturbation associations by differential expression of gene following drug perturbation
Measurement: gene expression by RNA-seq

Increased expression (1):
VAPA
